Organism: Homo sapiens
Source: Harmonizome dataset CMAP Signatures of Differentially Expressed Genes for Small Molecules
Set type: small molecule perturbation
Association: gene-small molecule associations by differential expression of gene following small molecule perturbation
Measurement: gene expression by microarray

Increased expression (100):
- ABCC3 (ATP binding cassette subfamily C member 3)
- AK1 (adenylate kinase 1)
- APBB2 (amyloid beta precursor protein binding family B member 2)
- ARL1 (ARF like GTPase 1)
- AXIN1 (axin 1)
- C3orf18 (chromosome 3 open reading frame 18)
- CA9 (carbonic anhydrase 9)
- CACNB1 (calcium voltage-gated channel auxiliary subunit beta 1)
- CCDC181 (coiled-coil domain containing 181)
- CD177 (CD177 molecule)
- CEACAM6 (CEA cell adhesion molecule 6)
- CEP164 (centrosomal protein 164)
- CES3 (carboxylesterase 3)
- CFAP45 (cilia and flagella associated protein 45)
- CGA (glycoprotein hormones, alpha polypeptide)
- CHST5 (carbohydrate sulfotransferase 5)
- COX6A2 (cytochrome c oxidase subunit 6A2)
- CRABP1 (cellular retinoic acid binding protein 1)
- CTNNA2 (catenin alpha 2)
- DAPK2 (death associated protein kinase 2)
- DCAF4 (DDB1 and CUL4 associated factor 4)
- DOCK5 (dedicator of cytokinesis 5)
- DOK4 (docking protein 4)
- DSC2 (desmocollin 2)
- DSG1 (desmoglein 1)
- DUSP13B (dual specificity phosphatase 13B)
- DUSP9 (dual specificity phosphatase 9)
- EDNRA (endothelin receptor type A)
- EIF2S2 (eukaryotic translation initiation factor 2 subunit beta)
- EPHB2 (EPH receptor B2)
- EXO5 (exonuclease 5)
- FLJ11292
- FYB1 (FYN binding protein 1)
- GGPS1 (geranylgeranyl diphosphate synthase 1)
- GJA9 (gap junction protein alpha 9)
- HCN4 (hyperpolarization activated cyclic nucleotide gated potassium channel 4)
- HFE (homeostatic iron regulator)
- HIPK3 (homeodomain interacting protein kinase 3)
- HPGDS (hematopoietic prostaglandin D synthase)
- HTR5A (5-hydroxytryptamine receptor 5A)
- IFIT1 (interferon induced protein with tetratricopeptide repeats 1)
- IGHM (immunoglobulin heavy constant mu)
- KIF13A (kinesin family member 13A)
- KLF13 (KLF transcription factor 13)
- LAT2 (linker for activation of T cells family member 2)
- LATS1 (large tumor suppressor kinase 1)
- LGALS4 (galectin 4)
- MAPK11 (mitogen-activated protein kinase 11)
- MED25 (mediator complex subunit 25)
- MOCS1 (molybdenum cofactor synthesis 1)
- MTA2 (metastasis associated 1 family member 2)
- MTCL2 (microtubule crosslinking factor 2)
- MUC4 (mucin 4, cell surface associated)
- NCR2 (natural cytotoxicity triggering receptor 2)
- NKAIN1 (sodium/potassium transporting ATPase interacting 1)
- NNAT (neuronatin)
- NPR1 (natriuretic peptide receptor 1)
- NTF3 (neurotrophin 3)
- NXPE3 (neurexophilin and PC-esterase domain family member 3)
- OPCML (opioid binding protein/cell adhesion molecule like)
- OTUD7B (OTU deubiquitinase 7B)
- PCDHB17P (protocadherin beta 17 pseudogene)
- PCDHB6 (protocadherin beta 6)
- PCDHB8 (protocadherin beta 8)
- PDCD4 (programmed cell death 4)
- PIK3IP1 (phosphoinositide-3-kinase interacting protein 1)
- PLEKHA2 (pleckstrin homology domain containing A2)
- PPP1R12B (protein phosphatase 1 regulatory subunit 12B)
- PTGDS (prostaglandin D2 synthase)
- PTGER3 (prostaglandin E receptor 3)
- PTPN2 (protein tyrosine phosphatase non-receptor type 2)
- RASA3 (RAS p21 protein activator 3)
- RSU1 (Ras suppressor protein 1)
- S100A8 (S100 calcium binding protein A8)
- SFRP1 (secreted frizzled related protein 1)
- SIGLEC6 (sialic acid binding Ig like lectin 6)
- SLC17A2 (solute carrier family 17 member 2)
- SLC1A1 (solute carrier family 1 member 1)
- SLC22A1 (solute carrier family 22 member 1)
- SLC22A7 (solute carrier family 22 member 7)
- SLC6A20 (solute carrier family 6 member 20)
- SMPD2 (sphingomyelin phosphodiesterase 2)
- SNN (stannin)
- SRSF7 (serine and arginine rich splicing factor 7)
- SSX3 (SSX family member 3)
- STAB2 (stabilin 2)
- STS (steroid sulfatase)
- SUGP1 (SURP and G-patch domain containing 1)
- TAOK1 (TAO kinase 1)
- TAS2R10 (taste 2 receptor member 10)
- TNS1 (tensin 1)
- TRIM21 (tripartite motif containing 21)
- URB1 (URB1 ribosome biogenesis factor)
- UTRN (utrophin)
- VAMP2 (vesicle associated membrane protein 2)
- WIZ (WIZ zinc finger)
- WSCD1 (WSC domain sialate O sulfotransferase 1)
- YTHDC2 (YTH N6-methyladenosine RNA binding protein C2)
- ZFP36L2 (ZFP36 like 2 zinc finger CCCH-type)
- ZFP64 (ZFP64 zinc finger protein)

Decreased expression (98):
ABHD4, ABI3BP, ADPRM, ALAD, ALPK1, ALS2CL, BFSP1, BMP15, CAPG, CAPN5, CARTPT, CCDC85C, CCP110, CHRM3, CHST8, CLN6, CNNM4, CSF1R, CXXC4, CYP2W1, DAPP1, DGAT1, DNAJC17, DNMT3A, F8,
FAAP24, FAM120C, GARRE1, GID4, GLI3, GRTP1, GUSBP3, IL1RAPL2, INF2, INPPL1, IQSEC2, ITPKB, LINC00115, LY6D, MAD1L1, MC1R, MFAP2, MGC12488, MOCS3, MRAS, MVP, NACA2, NEUROD4, NOCT, NOD1,
NUPR1, ONECUT2, OPRPN, OTUB2, OVOL1, PARP16, PCDHA6, PDPR, PIGQ, PKD1L1-AS1, POLR1B, POM121, PRICKLE3, PRRG4, PTPN14, RAB11FIP5, RBFOX1, RBL1, RNF126P1, RNF2, RNF43, RPGR, RSPH14, RUFY2, SCAI,
SIGLEC15, SLC67A1-AS, SND1-IT1, SUZ12P1, TBX19, TFAP4, THOC6, TLN1, TM6SF1, TMA16, TMEM209, TMEM212, TNFRSF11A, TRAIP, TTBK2, UBQLN4, VASH1, VEGFB, WDR25, WDR62, YEATS4, ZFP37, ZNF778

Set: lincomycin-5992
